Organism: Homo sapiens
Source: Harmonizome dataset CMAP Signatures of Differentially Expressed Genes for Small Molecules
Set type: small molecule perturbation
Association: gene-small molecule associations by differential expression of gene following small molecule perturbation
Measurement: gene expression by microarray

Increased expression (100):
AKR1C1 AKT2 ALDOB AMPD1 ATF3 ATN1 ATP8B2 BHLHE40 C10orf95 C3orf18 CASP1 CCDC7 CEMIP CHAC1 CNN3 DDIT3 DDIT4 DDX60 DHRS3 DNAJA4 EGR1 EIF2S2 EIF4EBP2 FCGR2C FGD1
FGF16 FLJ11292 FLOT1 FOS FRMD4B GBP1 GEM GUK1 H1-6 H2AC18 H2BC11 H2BC17 H4C6 HBEGF HCAR3 HERC5 HMOX1 HSD17B14 HSPA6 IFIT1 IFIT2 INHBA INHBE JUN KCNMA1
KLF2 KLF6 LRRN3 MAFF MAP3K12 MED25 MID1 MIER2 NAALAD2 NEAT1 NOL12 NOP16 NR1H4 NR6A1 OAS1 OASL OR52A1 P2RY13 PAX2 PDE4C PMAIP1 PPP1R15A PPT2 RIGI RND1
RPL35A S100A8 SEMA3B SLC1A4 SLC67A1-AS SLC7A11 SLC7A8 SNCG SOD2 SOX15 SOX9 TCL6 TENT5C THRB TMT1A TNFAIP3 TRA TRIO UTS2 VAV2 VN1R1 VPS13B WIPI2 ZFP36L2 ZNF254

Decreased expression (97):
- A1CF (APOBEC1 complementation factor)
- AAAS (aladin WD repeat nucleoporin)
- ABHD18 (abhydrolase domain containing 18)
- ACIN1 (apoptotic chromatin condensation inducer 1)
- ACYP1 (acylphosphatase 1)
- ADGRE5 (adhesion G protein-coupled receptor E5)
- ALKBH4 (alkB homolog 4, lysine demethylase)
- ANXA2P3 (annexin A2 pseudogene 3)
- APBB3 (amyloid beta precursor protein binding family B member 3)
- AXIN1 (axin 1)
- BAHD1 (bromo adjacent homology domain containing 1)
- BCCIP (BRCA2 and CDKN1A interacting protein)
- BCL9 (BCL9 transcription coactivator)
- C10orf88 (chromosome 10 open reading frame 88)
- C11orf68 (chromosome 11 open reading frame 68)
- CASZ1 (castor zinc finger 1)
- CBX7 (chromobox 7)
- CD82 (CD82 molecule)
- CDC37 (cell division cycle 37, HSP90 cochaperone)
- CDC50A (cell division cycle 50 P4-ATPase accessory subunit A)
- CHML (CHM like Rab escort protein)
- CHMP7 (charged multivesicular body protein 7)
- CMAS (cytidine monophosphate N-acetylneuraminic acid synthetase)
- DAPP1 (dual adaptor of phosphotyrosine and 3-phosphoinositides 1)
- DDB1 (damage specific DNA binding protein 1)
- DGCR11 (DiGeorge syndrome critical region gene 11)
- DOCK4 (dedicator of cytokinesis 4)
- EEF1AKMT3 (EEF1A lysine methyltransferase 3)
- EFNA3 (ephrin A3)
- ELMO3 (engulfment and cell motility 3)
- ENTPD5 (ectonucleoside triphosphate diphosphohydrolase 5)
- FER (FER tyrosine kinase)
- FMO4 (flavin containing dimethylaniline monoxygenase 4)
- FSTL3 (follistatin like 3)
- GALNT12 (polypeptide N-acetylgalactosaminyltransferase 12)
- GALNT14 (polypeptide N-acetylgalactosaminyltransferase 14)
- GLCE (glucuronic acid epimerase)
- HELZ (helicase with zinc finger)
- HRAS (HRas proto-oncogene, GTPase)
- INO80D (INO80 complex subunit D)
- IPO13 (importin 13)
- KRT8P12 (keratin 8 pseudogene 12)
- LHX6 (LIM homeobox 6)
- LOC257152
- LSM7 (LSM7 homolog, U6 small nuclear RNA and mRNA degradation associated)
- MALL (mal, T cell differentiation protein like)
- MAPKBP1 (mitogen-activated protein kinase binding protein 1)
- METTL16 (methyltransferase 16, RNA N6-adenosine)
- MFSD11 (major facilitator superfamily domain containing 11)
- MNS1 (meiosis specific nuclear structural 1)
- NDUFA7 (NADH:ubiquinone oxidoreductase subunit A7)
- NECTIN2 (nectin cell adhesion molecule 2)
- NFE2L3 (NFE2 like bZIP transcription factor 3)
- NME5 (NME/NM23 family member 5)
- NPM3 (nucleophosmin/nucleoplasmin 3)
- NPY1R (neuropeptide Y receptor Y1)
- NUP62CL (nucleoporin 62 C-terminal like)
- OLFML3 (olfactomedin like 3)
- OTUD3 (OTU deubiquitinase 3)
- PAQR6 (progestin and adipoQ receptor family member 6)
- PCSK7 (proprotein convertase subtilisin/kexin type 7)
- PLD3 (phospholipase D family member 3)
- PODXL2 (podocalyxin like 2)
- POLA2 (DNA polymerase alpha 2, accessory subunit)
- PPIP5K1 (diphosphoinositol pentakisphosphate kinase 1)
- PPM1F (protein phosphatase, Mg2+/Mn2+ dependent 1F)
- PPP4R3B (protein phosphatase 4 regulatory subunit 3B)
- PRICKLE3 (prickle planar cell polarity protein 3)
- PTTG3P (pituitary tumor-transforming 3, pseudogene)
- RAB3A (RAB3A, member RAS oncogene family)
- RAC3 (Rac family small GTPase 3)
- RASSF8 (Ras association domain family member 8)
- RPAP1 (RNA polymerase II associated protein 1)
- RPGR (retinitis pigmentosa GTPase regulator)
- RPGRIP1L (RPGRIP1 like)
- RTL10 (retrotransposon Gag like 10)
- SCRN3 (secernin 3)
- SGTA (small glutamine rich tetratricopeptide repeat co-chaperone alpha)
- SLC26A6 (solute carrier family 26 member 6)
- SLC9A1 (solute carrier family 9 member A1)
- SRD5A3 (steroid 5 alpha-reductase 3)
- SUZ12P1 (SUZ12 pseudogene 1)
- TAF15 (TATA-box binding protein associated factor 15)
- TCTN1 (tectonic family member 1)
- TESK1 (testis associated actin remodelling kinase 1)
- TIMM50 (translocase of inner mitochondrial membrane 50)
- TPCN1 (two pore segment channel 1)
- TUBA3D (tubulin alpha 3d)
- URB2 (URB2 ribosome biogenesis homolog)
- USP18 (ubiquitin specific peptidase 18)
- WBP2 (WW domain binding protein 2)
- WDR25 (WD repeat domain 25)
- ZBTB48 (zinc finger and BTB domain containing 48)
- ZNF180 (zinc finger protein 180)
- ZNF573 (zinc finger protein 573)
- ZNF639 (zinc finger protein 639)
- ZNF85 (zinc finger protein 85)

Gene list: sulconazole-4998
